Organism: Homo sapiens
Source: Harmonizome dataset NIBR DRUG-seq U2OS MoA Box Gene Expression Profiles
Set type: drug perturbation
Association: gene-drug perturbation associations by differential expression of gene following drug perturbation
Measurement: gene expression by RNA-seq

Increased expression (10):
- RPL8 (ribosomal protein L8)
- APRT (adenine phosphoribosyltransferase)
- UBA52 (ubiquitin A-52 residue ribosomal protein fusion product 1)
- CST3 (cystatin C)
- UBC (ubiquitin C)
- LDHB (lactate dehydrogenase B)
- RPS27 (ribosomal protein S27)
- NME1 (NME/NM23 nucleoside diphosphate kinase 1)
- RPL36 (ribosomal protein L36)
- CRYAB (crystallin alpha B)

Gene set: OE-04-VO07_0.1uM
Dose=0.1uM, 2-(4-isopropylphenyl)-7-methoxy-1-(2-methoxyethyl)-5-((2-(methylsulfinyl)pyridin-3-yl)methyl)-4-(trifluoromethyl)-1H-benzo[d]imidazole, Calcium-Sensing Receptor (CaSR) Antagonists targeting CASR (Novartis, 24753707)
Link: https://pubchem.ncbi.nlm.nih.gov/compound/24753707
